Gene list: CRCGN016_MCF10A.TP53.M_24H:B16
Species: Homo sapiens
Database: Harmonizome dataset Carcinogenome Chemical Perturbation Carcinogenicity Signatures
Description: ficz 3.0 um perturbation at 24 h in MCF10A.TP53.M (Carcinogenome)
Set type: small molecule perturbation
Association: gene-small molecule perturbation associations by differential expression of gene following small molecule perturbation
Measurement: gene expression by L1000 assay

Increased expression (2):
- ST3GAL5 (ST3 beta-galactoside alpha-2,3-sialyltransferase 5)
- EPN2 (epsin 2)

Decreased expression (10):
CORO1A, RNF167, YME1L1, MAPKAPK3, VAT1, TM9SF3, CDK4, COG2, ANKRD10, NT5DC2
